BRD-K51298794
Homo sapiens, Harmonizome dataset LINCS L1000 CMAP Chemical Perturbation Consensus Signatures

Set type: small molecule perturbation
Association: gene-small molecule associations by differential expression of gene following small molecule perturbation
Measurement: gene expression by L1000 assay

Increased expression (234):
FEZ1 UBE2L6 COLEC12 RAMP2 PSMB8 ASCC3 HADHA FYN ENOSF1 HLA-B IFI16 HDAC4 MDFIC OSBPL11 EFNB3 TNNI3 MYO10 ATP5IF1 FBXL5 SOHLH2 HLA-C RAP1B CIDEC ADGRG2 PGAP1
COASY NSG1 PXN PCDHGA3 ZNF106 WWTR1 GYG2 PPP1R1A KANSL3 TRAPPC10 REC8 LEF1 RTCA IGFBP3 CTSB S100A3 PSMB9 TBX1 QKI CLK2 HOXD10 TBL2 CRNN SLC7A7 C1QL1
PCDHGA9 DRC11 CAPRIN1 VAMP5 HEY2 MAF MPDZ GPR161 CAT MFGE8 HTATIP2 DUSP14 MTMR1 BMERB1 TMEM74B ACTN2 LDHA ZNF516 NELFE GPX3 MYOZ1 APOL6 ZDHHC13 CRYAB TMEM131
SUPT20H MYH6 ARHGEF11 STX16 YES1 COQ3 PRRX2 KLK13 NEDD9 HLA-F FOXO1 PLCG1 NYNRIN PHKB NAA11 HSD17B1 EMP1 ADIPOQ SOX13 HIPK1 PCDHB6 TCF12 TNFRSF25 HOXD11 SEC23A
SLC25A20 CCL1 ABCD3 CASP7 CA3 GRP MYH7 CLEC2D TGM3 NIPSNAP1 KIF2A CSGALNACT1 SLC30A9 NLRP2 ERCC5 ABCD1 PBK AKAP11 RGS20 ATAT1 TUBA3D SETDB1 DLL3 FAM107A ATP9B
PARP4 SRGN TEKT2 TWSG1 CS PPP1R17 DTNA EBNA1BP2 LPIN1 S1PR1 PGAP6 TCP11L1 NFATC4 ASAP3 PYGL TUBG1 SEMA4D EGFR ZBTB25 ALDH1A2 CIDEA MIA MALL TMX4 SEMA3A
KCTD12 SNED1 WASF2 ELOVL6 KHNYN UPK1B OR51E2 CD99 XPO1 SPG11 CCDC70 RARG SLC67A2 DOCK4 SGK2 CARD14 DPY19L1P1 CD36 NOTCH2 HBE1 PLCL2 PCDHB13 ALX1 PLEKHA6 MOB1A
TRIM68 CRCT1 STK17A SMPD1 PSME1 HROB PCDHB3 TCEA2 SH3GL3 PCDHA3 CDC25B CAV2 TRPC2 ESPL1 FBN1 PDIA4 ZDHHC14 KRCC1 SLC25A24 PRDM13 PRKAR2B S100A4 POLDIP2 HACD2 FGD1
E2F5 B2M ABHD6 BLVRA NCSTN SKAP1 HLA-A CLEC16A TMED5 BTN3A3 ITGA10 GPD1 PDIA5 RPS6KA2 UNC119B UCHL3 TMED10 PLIN1 ALOX12 MAP2K6 GDPD3 LAMA4 HECA TAPBPL AMHR2
LAMB1 MMP10 PRDX6 API5 DOCK9 LALBA GTF2I DLX5 MICB

Decreased expression (341):
LHPP, CPNE1, HTR1E, PTPN1, UNC13A, MYF5, BAHCC1, RYBP, ANKRD49, NUFIP1, SLC44A1, H1-0, GLOD4, DCAF13, FLCN, RPH3A, FRMPD4, SEM1, CNPPD1, LDAF1, SCGB2A2, RAB3GAP1, ATP2A3, SMG1, JUP,
ABCB1, IGF2BP1, ACE2, BDH1, ADGRE2, PPP6R3, PPP3R1, ATG10, BCAS1, LPAR4, DCAF16, VPREB1, ELAVL3, SLC18A1, DNAJB14, ADGRB3, KHDRBS3, COX11, SNAP91, TRMT112, SRPRB, STXBP2, GNL3L, MEGF9, KCNK3,
NDUFAF7, SH2D3C, KPNA1, NPRL2, MTUS2, S100A14, SSTR3, NUDT7, TUBD1, PIN4, CCND1, HTR2A, TAF1D, SCN2B, DNMT3B, SLC8A2, PLCB4, FFAR2, KIAA0319L, SYCP1, MYT1L, QTGAL, UAP1L1, DLGAP2, ENOX1,
ADGRE3, C7, MRM3, CDK6, CDK5R2, CNKSR2, PIH1D1, CNPY4, ASB8, IST1, TTBK2, KIF3B, SYN3, LINC00474, LAT2, METTL8, LAS1L, NLRP3, SLC25A37, DNAJC9, ZNF345, CNOT7, HUNK, TLR5, CC2D2B,
FOXO3, USP49, FOS, PEF1, HCRTR2, IER2, ZNF224, STMN2, ENC1, WSB1, LDB1, GPBP1L1, GUCY1A1, NOP10, THBD, ZBTB43, RIMBP2, CACNG3, CDC42EP2, FAIM2, SCGB1D2, FOXO4, AGTR2, TTLL7, TRPV5,
ADCYAP1, GABRA1, PDP1, SCAI, GNA12, YARS2, AAK1, VAMP1, CHML, CLIC2, NME3, CAMKMT, RGS4, COX6A1, ZNF506, NOC3L, IQCC, ARMCX4, CYP11B2, TBXA2R, TTC1, IL1RAPL1, CDHR1, SEC14L5, CUL5,
ETS2, TAS2R3, SDAD1, ZNF430, SLC25A12, QTRT1, VEZT, PTPRT, ITGA8, POU4F2, SOWAHC, RAB38, NMBR, BSDC1, TEX41, EGR1, P2RX1, FCHO1, MT1F, SIGLEC15, KLF2, DALRD3, MYL10, ZBTB24, LTK,
CACNA1D, ABI3BP, KARS1, CELF3, CYSLTR2, LILRA2, FABP2, HTN1, DENND3, GRIK1, IRAK3, RCAN2, RGS5, PPFIBP1, STARD13, GNAO1, FXR1, KIF1A, SERPINF2, GRM3, KIAA0586, INHBC, VNN1, CLSTN3, NALF1,
ARF6, TRPM1, HK2, OR2B2, POLD3, ERGIC3, CRX, HMHB1, CNTNAP2, UBIAD1, TGM4, RAB8A, COA7, POLR2C, FGF12, PID1, VPS11, BLK, BCS1L, CYP7B1, DGKB, FAM163A, GPATCH4, MAP3K20, LZTFL1,
KLF7, CEP83, DYNC2LI1, MAP2K5, PTEN, TSPAN2, CARTPT, RIC3, CHGB, SPACA1, ISG20L2, SFXN3, MYOG, ITGA1, ZNF787, ACTR5, MYRIP, ZNF410, WRNIP1, PLXNA2, CGREF1, CDH15, CCN3, TMEM147, FHIT,
NOP2, TAS2R4, H2BC3, PTPRN2, PIP, SULT4A1, BTK, EPB41L4B, RSL1D1, STAU1, MYO1C, FBXO7, MRPL52, LINC00339, MOBP, ART4, ZNF669, ZNF85, PARL, PRG2, RIMS2, HTN3, SLC12A3, INSR, NME6,
RGS16, XAF1, SCGN, LOC100130331, PHACTR1, RAP1GAP2, STK16, RTF2, NFAT5, SIRPB1, NRIP3, PTPRN, GABRD, PPFIBP2, GULP1, RHAG, ZNF93, TBL1Y, DSN1, ADSS2, HECW1, IPCEF1, PRKAA2, NPPB, SHFL,
NPY, CCNB1IP1, CACNA2D3, ZXDB, NDUFAF5, POLR1D, XK, TNF, RNF220, BANK1, SERPINI2, CNGB3, EGLN2, CRYGD, KCNH6, GPR85, SRSF5, EXOSC5, SNRPN, RAB1B, MICAL1, RFWD3, TMEM212, DGKI, SPTA1,
GRM6, TBX6, FOXE1, SHC3, OR7A5, ADAMDEC1, TAS2R16, CDC42SE1, GPR157, ALG8, SLC2A3, PTRH2, SLC28A1, PTGDR2, BBC3, ECSIT
